NRL DEFICIENCY MOUSE GSE4051 CREEDSID GENE 266 DOWN
Mus musculus (genes given as human orthologs), ChEA3 benchmark signatures

Content: genes that go down after a single transcription factor is knocked out, knocked down or overexpressed (GEO study)

Genes (220):
SAMD11 CYB5R1 HAUS1 PDE6A ENKUR CNKSR3 MLF1 USP6NL VSTM2A RAD54B RHO RASGEF1A LHFPL6 CTXN1 ATP11B TRANK1 NADK2 CCDC24 POLG2 TMEM245 PLEKHA6 SNHG11 MEX3B FTX INSL5
PTPN20 ARG2 METTL3 MARCHF1 SPRY2 RIC1 GRB10 FAM184A EML3 AASDH GLB1L3 TERF1 RAPH1 GPSM2 ZCCHC3 IGF2BP2 LRRC1 LYAR GRIA2 NDRG3 ARL13B ENOX1 DOCK9 TMEM18 ZFYVE28
USP33 C2CD5 GABRR2 NIPAL1 FHIP1A TAF4B SYT14 FAIM ABCA13 PPARGC1B TMEM198B NFASC NSG2 PEX5L LRIF1 SHISA2 PDIA5 INTS13 ANKRD42 SLC16A6 TTC39C APELA PLCH1 BBS12 TMEM35A
BST1 HYPK FSCN2 MMD RETREG1 NXNL1 RABGEF1 SUV39H2 SAXO6 PFKFB2 SYNPR NRL PDE6B REEP6 STARD7 DRC10 CCDC126 KLKB1 CEP164 LRP4 AP2A2 TNFAIP3 TRPC3 RIC8B STK35
KCTD6 ACADVL HIPK3 GLB1L2 STX19 SGK1 CADPS HDC ST8SIA1 LRPPRC COL4A4 AMACR RNF150 FRMPD1 SUSD3 FHOD3 THOC5 LEKR1 SIK2 RNF207 SH2D1A RBM20 TMLHE CARTPT PLEKHF2
GNAZ LNX2 PPIL6 CNGA1 PRPH2 CARMIL1 SLC38A6 NDRG1 B4GALT1 LRRC2 GADD45A PACSIN2 XIST GALNT7 TLCD3B TDRD7 GUCA1B GRTP1 HERC3 SH3YL1 TBC1D32 KCNJ14 HEATR5A ZBTB6 OMA1
BBS2 CC2D2A CDR2 CCP110 OLFM3 SAMD7 CABP4 NDUFS2 GABRA1 SLCO4A1 CBLN2 OPTN MAP10 SERINC5 CCN4 KCNB1 SNTG2 UROD PARL CDAN1 AQP1 CNGB1 IGFBP1 MEF2C ROM1
ABHD14A SAP30 MARS2 ADIPOR1 SYNE3 PAK5 DHRS3 PLA2G7 RGS9BP SPATA1 PFKP PPP3CC CFAP210 STK17B CCNA2 NUP35 PRKCA PPP1R42 PIWIL2 ESRRB TAB3 DZANK1 TJP2 CACNA2D3 MLLT3
NR2E3 DLEU7 FAM3C SLC25A37 AZI2 SLC4A7 ZMAT1 AKAP12 CTIF MBNL1 EPAS1 FGD6 GNB1 RDH12 GNAT1 CAMK1D MPDZ PLEKHA2 SLC24A1 ZFP36L2
